Organism: Homo sapiens
Source: CM4AI KOLF21J CRISPRi Gene Perturbation Atlas, Harmonizome

Up-regulated genes (232):
ACADL ADAM2 AGAP2 AKAIN1 ALKAL1 ANKK1 ANKRD30BL ANXA1 ART1 ASB9 ATN1 ATXN10 B4GALNT1 BANF1 BAZ1B C1orf162 C2CD4A CA5A CALHM4 CAPN9 CAV1 CCDC87 CCL24 CCL3L3 CCNI2
CD1D CD22 CD48 CD5L CD86 CD96 CHD3 CHIT1 CHRNG CLCA2 CLCF1 CLCNKA CLDN34 CNDP2 CNOT11 CNTF CNTN6 COBLL1 CP CTSW CXCL13 CXCR6 CYP2C18 DAZAP2 DDC
DDN DENND1C DGAT2L6 DLL4 DNAI3 DNAJB13 DNAJB9 ECEL1 EGR2 EID3 EOMES EPB41L5 EPPIN EPX ERVH48-1 EXOC3L1 EXTL1 FAM178B FAM216B FAM217B FAM43B FAM9B FCAR FER1L6 FGF10
FGF4 FOSB FOXC1 FPR1 GAS1 GATA3 GATA4 GLUD2 GLYATL1B GPX6 GSTO1 H2BC4 H3C13 HIGD1C HIKESHI HLA-A HLA-DMB HMGN5 HMX2 HSD17B10 HTD2 ICAM1 INSM2 IRS4 ITGA5
KAZALD1 KHDC1L KLHL1 KLHL33 KLK14 KLLN KPNB1 LAPTM5 LDB3 LOC124900192 LPAR1 LY6G6C LYZ MAGEA12 MATCAP2 MDFIC2 MLXIP MORF4L1 MRC1 MTMR11 MUC22 MUSK MYL6 MYO1G MYPN
NAT16 NDP NDUFB10 NHP2 NMBR NR1I3 NUTM2A NWD2 ODAPH OLFM2 OLIG3 OOSP1 OPRL1 OR2A12 OR2D3 OR4E2 OTOP2 OXT PADI3 PASD1 PAX3 PHC3 PIM2 PINLYP PITX2
PKNOX1 PLB1 PLEKHG7 PLGLB1 POF1B POLR1C PPIF PPP1R3G PRPF39 PRR18 PRRC1 PTGFR RAB40A RABEP1 RBM20 RCOR3 RD3 REP15 RGPD1 RGS4 RHOJ RNASE9 RNF222 RPL14 RPL37
RPL41 RPS4X RPS6 RTN4RL1 RUNX3 SELENOP SERPINB5 SERPING1 SHC3 SHC4 SIGLEC5 SLC16A10 SLC22A6 SLC37A2 SLC38A8 SLC6A13 SMG6 SMYD1 SNUPN SNX21 SP100 SPATA45 SPHK1 SPINK7 SPP2
SRP14 SRP19 SRPK3 TAS2R19 TBC1D3L TEKT2 TEX35 TEX38 TEX52 TGM1 THADA TMCO6 TMEM121B TMEM229A TMEM273 TMEM45B TMEM47 TMIE TPTE TRIM55 TRMT6 TSHZ1 TSLIG3A UBL4B VCPIP1
WFDC10A WFDC11 XBP1 YTHDF2 ZBTB26 ZBTB8A ZNF473

Silenced gene: RBM12B
